Compound: sulfachlorpyridazine
Species: Homo sapiens
Database: DSigDB
Evidence: expression signature from Connectivity Map microarrays

Up in PC3 cells (1):
- LINC00273 (long independently transcribed non-coding RNA 273)
